# CPC016 SKB 24H-lfm-a13-10.0

Organism: Homo sapiens
Source: Enrichr library LINCS L1000 Chem Pert
Set type: genes differentially expressed after treatment with a drug or compound
Resource: https://clue.io/

Up-regulated or higher (54):
- AAK1 (AP2 associated kinase 1)
- ACOT9 (acyl-CoA thioesterase 9)
- ACSL5 (acyl-CoA synthetase long chain family member 5)
- ADD3 (adducin 3)
- AKAP13 (A-kinase anchoring protein 13)
- ALPG (alkaline phosphatase, germ cell)
- ANGPT2 (angiopoietin 2)
- APMAP (adipocyte plasma membrane associated protein)
- APOA1 (apolipoprotein A1)
- APOC4 (apolipoprotein C4)
- ARIH1 (ariadne RBR E3 ubiquitin protein ligase 1)
- ARL6IP1 (ARL6 interacting reticulophagy regulator 1)
- ASGR2 (asialoglycoprotein receptor 2)
- ASS1 (argininosuccinate synthase 1)
- ATN1 (atrophin 1)
- ATP6V1D (ATPase H+ transporting V1 subunit D)
- BAP1 (BRCA1 associated deubiquitinase 1)
- BBIP1 (BBSome interacting protein 1)
- BID (BH3 interacting domain death agonist)
- BLK (BLK proto-oncogene, Src family tyrosine kinase)
- BRCA2 (BRCA2 DNA repair associated)
- CBLB (Cbl proto-oncogene B)
- CCDC15 (coiled-coil domain containing 15)
- CDC14B (cell division cycle 14B)
- CDC27 (cell division cycle 27)
- CREB3L1 (cAMP responsive element binding protein 3 like 1)
- DHRS7 (dehydrogenase/reductase 7)
- DICER1 (dicer 1, ribonuclease III)
- DNAJC9 (DnaJ heat shock protein family (Hsp40) member C9)
- DNTTIP2 (deoxynucleotidyltransferase terminal interacting protein 2)
- EDA (ectodysplasin A)
- EIF4B (eukaryotic translation initiation factor 4B)
- GAR1 (GAR1 ribonucleoprotein)
- HDGFL3 (HDGF like 3)
- HLA-DRA (major histocompatibility complex, class II, DR alpha)
- ICAM3 (intercellular adhesion molecule 3)
- KLF3-AS1 (KLF3 antisense RNA 1)
- KLHL20 (kelch like family member 20)
- LIMK2 (LIM domain kinase 2)
- LPAR2 (lysophosphatidic acid receptor 2)
- MBNL1 (muscleblind like splicing regulator 1)
- MSRA (methionine sulfoxide reductase A)
- NMT1 (N-myristoyltransferase 1)
- NPAS1 (neuronal PAS domain protein 1)
- NRG1 (neuregulin 1)
- NTRK2 (neurotrophic receptor tyrosine kinase 2)
- OGT (O-linked N-acetylglucosamine (GlcNAc) transferase)
- PAK4 (p21 (RAC1) activated kinase 4)
- PTPN6 (protein tyrosine phosphatase non-receptor type 6)
- STAT5B (signal transducer and activator of transcription 5B)
- UTP14A (UTP14A small subunit processome component)
- VAT1 (vesicle amine transport 1)
- XK (X-linked Kx blood group antigen, Kell and VPS13A binding protein)
- ZNF10 (zinc finger protein 10)

Down-regulated or lower (109):
- NOP14-AS1 (NOP14 antisense RNA 1)
- NPHP4 (nephrocystin 4)
- CNOT3 (CCR4-NOT transcription complex subunit 3)
- ITPK1 (inositol-tetrakisphosphate 1-kinase)
- HNRNPL (heterogeneous nuclear ribonucleoprotein L)
- ASCC3 (activating signal cointegrator 1 complex subunit 3)
- CIB2 (calcium and integrin binding family member 2)
- ITPR1 (inositol 1,4,5-trisphosphate receptor type 1)
- TIPARP (TCDD inducible poly(ADP-ribose) polymerase)
- LMO4 (LIM domain only 4)
- ACP5 (acid phosphatase 5, tartrate resistant)
- FBN1 (fibrillin 1)
- ACTL7A (actin like 7A)
- RASGRP2 (RAS guanyl releasing protein 2)
- GMFB (glia maturation factor beta)
- IKBKE (inhibitor of nuclear factor kappa B kinase subunit epsilon)
- FLNA (filamin A)
- PPIL2 (peptidylprolyl isomerase like 2)
- HAVCR1 (hepatitis A virus cellular receptor 1)
- DPP3 (dipeptidyl peptidase 3)
- FLJ42627 (uncharacterized LOC645644)
- RFX5 (regulatory factor X5)
- HNF4A (hepatocyte nuclear factor 4 alpha)
- SYNRG (synergin gamma)
- CD33 (CD33 molecule)
- CHI3L1 (chitinase 3 like 1)
- SLC29A1 (solute carrier family 29 member 1 (Augustine blood group))
- ATP6V0A1 (ATPase H+ transporting V0 subunit a1)
- MAGOHB (mago homolog B, exon junction complex subunit)
- PLSCR2 (phospholipid scramblase 2)
- ERBB2 (erb-b2 receptor tyrosine kinase 2)
- CACYBP (calcyclin binding protein)
- DOCK9 (dedicator of cytokinesis 9)
- NOX1 (NADPH oxidase 1)
- CXCR5 (C-X-C motif chemokine receptor 5)
- CARTPT (CART prepropeptide)
- RNF34 (ring finger protein 34)
- HRH4 (histamine receptor H4)
- CFH (complement factor H)
- BECN1 (beclin 1)
- CSNK1E (casein kinase 1 epsilon)
- KLHL9 (kelch like family member 9)
- SRC (SRC proto-oncogene, non-receptor tyrosine kinase)
- AGRN (agrin)
- NRIP1 (nuclear receptor interacting protein 1)
- PCDHGA11 (protocadherin gamma subfamily A, 11)
- POLE2 (DNA polymerase epsilon 2, accessory subunit)
- TCF12 (transcription factor 12)
- SRGN (serglycin)
- TRPM3 (transient receptor potential cation channel subfamily M member 3)
- SPINK2 (serine peptidase inhibitor Kazal type 2)
- PGRMC1 (progesterone receptor membrane component 1)
- ACTL8 (actin like 8)
- CDC25B (cell division cycle 25B)
- ASIC2 (acid sensing ion channel subunit 2)
- RAB11B (RAB11B, member RAS oncogene family)
- BLOC1S1 (biogenesis of lysosomal organelles complex 1 subunit 1)
- CRYZ (crystallin zeta)
- NUCB2 (nucleobindin 2)
- FOS (Fos proto-oncogene, AP-1 transcription factor subunit)
- C6orf62 (chromosome 6 open reading frame 62)
- INVS (inversin)
- BTF3P11 (basic transcription factor 3 pseudogene 11)
- SMARCD2 (SWI/SNF related BAF chromatin remodeling complex subunit D2)
- IL12A (interleukin 12A)
- IL17RC (interleukin 17 receptor C)
- ELAVL1 (ELAV like RNA binding protein 1)
- EHD2 (EH domain containing 2)
- CD52 (CD52 molecule)
- TADA3 (transcriptional adaptor 3)
- RAB3GAP1 (RAB3 GTPase activating protein catalytic subunit 1)
- LAMP5 (lysosome associated membrane protein 5)
- PLEKHM1 (pleckstrin homology and RUN domain containing M1)
- CEP85 (centrosomal protein 85)
- POU4F2 (POU class 4 homeobox 2)
- NR4A1 (nuclear receptor subfamily 4 group A member 1)
- ADCYAP1 (adenylate cyclase activating polypeptide 1)
- GMNN (geminin DNA replication inhibitor)
- BCAR3 (BCAR3 adaptor protein, NSP family member)
- WSB1 (WD repeat and SOCS box containing 1)
- ETF1 (eukaryotic translation termination factor 1)
- ESRRA (estrogen related receptor alpha)
- MAPK9 (mitogen-activated protein kinase 9)
- FLT1 (fms related receptor tyrosine kinase 1)
- C2CD2L (C2CD2 like)
- FZD9 (frizzled class receptor 9)
- ZNF821 (zinc finger protein 821)
- ARFIP1 (ARF interacting protein 1)
- PROM1 (prominin 1)
- NAXD (NAD(P)HX dehydratase)
- FLOT1 (flotillin 1)
- ZMIZ1 (zinc finger MIZ-type containing 1)
- HESX1 (HESX homeobox 1)
- KIAA0509
- SEC22B (SEC22 homolog B, vesicle trafficking protein)
- LOXL2 (lysyl oxidase like 2)
- FUBP1 (far upstream element binding protein 1)
- DTNA (dystrobrevin alpha)
- HEG1 (heart development protein with EGF like domains 1)
- CASP6 (caspase 6)
- DYRK4 (dual specificity tyrosine phosphorylation regulated kinase 4)
- DSG2 (desmoglein 2)
- CDK7 (cyclin dependent kinase 7)
- PRKAR1A (protein kinase cAMP-dependent type I regulatory subunit alpha)
- ITGA10 (integrin subunit alpha 10)
- C2 (complement C2)
- CNOT8 (CCR4-NOT transcription complex subunit 8)
- GRB7 (growth factor receptor bound protein 7)
- TGM3 (transglutaminase 3)
